# PDPK1

Organism: Homo sapiens
Source: Harmonizome dataset LINCS L1000 CMAP CRISPR Knockout Consensus Signatures
Set type: gene perturbation
Association: gene-gene associations by differential expression of gene A following perturbation of gene B
Measurement: gene expression by L1000 assay

3-phosphoinositide dependent protein kinase 1.  (NCBI Entrez Gene Database, 5170)

Increased expression (250):
GNAS, MX1, ISG15, IFIT1, XIC, CYP4B1, ATF3, PEG10, CXCL8, GPRC5A, CHI3L1, EMP1, CD9, RGS4, INHBA, CEMIP, IFI6, HTRA1, IPO13, CFB, HSPA1A, LGR5, THBS1, S100A10, TFPI2,
ZNF395, UBE2L6, ANXA1, KRT23, AHNAK2, CCL20, SOX11, PTN, IFI27, MSLN, CLIC5, TNFAIP3, RGCC, POSTN, NVL, PLAUR, CRABP2, OAS1, NT5E, USP7, GADD45A, PLAT, HLA-DQA1, KRT15, IFI44L,
SCGB2A1, ASPN, OAS3, LCN2, SPOCK1, PTPRE, IFITM3, KIF1A, VEGFA, FN1, EMP2, SEMA3C, SEMA5A, GDF15, THBS2, LYN, SCUBE2, LYPD1, FBN2, IFI44, STAT1, HSPH1, CD55, CTSD, IER5,
MYO6, PCP4, ASAP2, MPPED2, PPP1R15A, ASS1, LIMCH1, AREG, TGFBI, SP100, CAST, S100A2, CDKN1A, TACC2, TPPP3, SNHG32, AMOTL2, PMAIP1, ZIC1, ANKRD11, ECM1, CX3CR1, DACH1, EIF6, MCM2,
SAT1, A2M, C3, HERC6, PTK2B, IRS2, PKD1P1, CLDN3, MDK, KLK10, CNTN1, ENC1, C14orf132, CDH1, NUAK1, RGS1, NRIP3, TRIM29, EMX2, IRF9, CXADR, SCGB2A2, IFRD1, AQP3, PLAAT4,
ZNF331, PITX3, LOXL2, EGFL6, SFRP4, VAV3, THBS4, IFRD2, ZFP36L1, PELI1, RUNX1, PHLDA1, NOX4, BMP7, EYA2, CD52, CXCL2, ZNF423, SCD, HBEGF, MVP, IL1RN, IFIT3, VGLL4, AUTS2,
TIMP3, FGF1, XAF1, NEBL, S100A8, PIEZO2, RHBDF1, FILIP1L, PLK2, KRT14, COL10A1, PARP12, FRMD4B, SYNE3, AHR, MMP1, MAFF, TNFRSF10B, NR4A2, FTH1, USP3, NPIPA1, KANK1, MEIS2, IFIH1,
RIPK4, ABHD2, ANXA11, KRT5, C5AR1, SMC1A, MIR22HG, CD44, BPHL, DSP, ZNF91, ISG20, ZFP36, SHFL, OAS2, TACSTD2, BRD2, DPEP1, PAM, MBL2, NEDD9, COL16A1, GTF2IRD1, AGAP1, PLS3,
ARMCX1, LGALS3BP, GREM1, CRABP1, MFAP2, FAM171A1, EFNB2, RAP2A, RPS27L, JUP, LMNA, PFDN2, TMEM255A, AGRN, SERPINB8, RSAD2, TIPARP, SHB, CEBPB, PLXNA1, ALDH1A3, TMBIM1, GADD45B, TERT, RGS10,
HMOX1, FABP4, SCD5, PLAAT3, NDRG4, BTG3, CTSK, NAV2, ARHGEF2, CDV3, AKAP9, MUC16, TGFA, LOX, PRUNE2, SLPI, PPFIBP1, PRKCA, BEX4, KLK6, STC2, PHACTR1, FHOD3, DNAJB2, DNAJC2

Decreased expression (249):
SELENOP, CD40, ENPP2, MAP7, EIF1AY, FGFR3, CA2, CLU, AKAP7, KYNU, IMPA2, RPS4Y1, TSPAN13, KDM5D, CASP10, TFPI, AKR1B10, AQP1, NTS, LY75, AKR1C3, LYZ, DAPK1, GSTM3, JCHAIN,
GSTA1, CXCL9, POLG2, DCXR, IDE, MAGEA3, PRDX2, TFF1, TMEM106B, CFH, SUB1, CARMIL1, ADAM28, EAF2, LANCL1, SERPINE2, PEX3, P2RY14, GATM, HHEX, CCL19, CPVL, NPY1R, CENPX, CTSC,
B3GNT1, SIRT3, GAPDH, SEL1L3, IDO1, NHERF1, SLC15A2, CXCL13, CSTA, GUCY2C, OLFM1, RBM47, SLC37A4, DCPH1, TMT1A, RHOA, CCR7, CCNA2, SLC6A8, CHN1, VCAM1, RHOH, RPA3, SLC27A2, TMEM135,
EGLN3, ALDH1A1, CITED2, PRPS2, NES, PRDX4, CSRP3, DCK, TIMM17B, NAAA, PROM1, COMMD10, NUP43, PBX1, CPS1, CADM1, RBM3, SPC25, SPINK2, CXCL5, HS3ST1, DHRS11, NSF, GSTA4, EPAS1,
ANXA10, CBR4, SPAG4, ID1, SFRP1, HMGN3, SULT1C2, BDH1, DNAJA3, CYP26B1, MSX1, SKAP2, ACKR1, PLA2G2A, CRIP1, NUSAP1, PHB1, ACTB, ITK, DNAJC12, ADAMDEC1, HLTF, LAPTM4B, LGR4, C7,
CHGB, CNOT4, MAD2L1, PPA2, BIRC3, VNN1, CHEK2, SLC3A1, PDGFD, ITM2A, SNX10, AGR2, SOCS1, SPINT2, GSTT1, DNMT3B, FAM30A, OGFOD3, IL18, COG5, PAX6, CCL8, CXCL6, CNR1, GET1,
SLC22A5, HILPDA, IL15, ADCY3, AKR7A2, ANO10, CRIP2, MDFIC, PLTP, AKR7A3, TMX1, JADE1, ANKMY2, RPS5, PLAGL1, NUP37, BANK1, NLRP2, PIP5K1B, RAB40B, CHKB, LPCAT1, HS2ST1, FTO, HMGN5,
CYP3A5, COQ8A, RASIP1, NOVA1, ATP2A3, ACE2, CPOX, LGALS2, TM4SF4, PDZK1, FUCA1, RIDA, SORD, CPE, CLIC2, SLC16A1, CXCL11, PIM2, HLA-DPA1, RNF146, ZBTB18, OIP5, DLGAP5, ING2, CA9,
RHOF, FKBP1B, SLC17A3, SNX11, AMD1, CSGALNACT1, ITPR1, CXCL12, SSBP2, TPK1, COL4A6, HBD, CHPT1, HADHA, SUV39H1, PGM1, F2RL1, CPB1, ALDH18A1, FBXL5, HEPH, HNMT, CRLF3, PRKCB, RBBP4,
MPHOSPH9, LUC7L3, KIF18A, FBXO11, CCNG2, COL4A2, GPR18, NPL, FBXO5, SIAH2, RPS26, BAD, KYAT3, MRPL12, ATG5, CFD, TYMS, XK, ABCB6, BNIP3, UGP2, GALNT12, HOXC6, CHSY1

Link: https://ncbi.nlm.nih.gov/gene/5170
